# TNF

Organism: Mus musculus
Source: PTMsigDB
Category: sites that change under a treatment, curated by PhosphoSitePlus

Proteins with sites that go up (12):
- Akt1 (Akt serine/threonine kinase 1): S473 up; PMID 12052823, 16959613, 11563975, 10777478
- Ikbkb (inhibitor of kappaB kinase beta): S181 up; PMID 16959613, 20925653, 20534585
- Mapk1 (mitogen-activated protein kinase 1): T183 up; Y185 up; PMID 15833743, 17438336, 17202332, 10777478, 17906627
- Mapk14 (mitogen-activated protein kinase 14): T180 up; Y182 up; PMID 16498455, 17906627, 19377466
- Mapk3 (mitogen-activated protein kinase 3): T203 up; Y205 up; PMID 15833743, 17438336, 17202332, 10777478, 17906627
- Mapk8 (mitogen-activated protein kinase 8): T183 up; Y185 up; PMID 15833743, 17438336, 16498455, 14764603
- Mapk9 (mitogen-activated protein kinase 9): T183 up; Y185 up; PMID 16061178, 15833743, 17438336
- Nfkbia (nuclear factor of kappa light polypeptide gene enhancer in B cells inhibitor, alpha): S32 up; S36 up; PMID 17254973, 17202332, 20966071, 19270718
- P84244: S10 up
- Pparg (peroxisome proliferator activated receptor gamma): S273 up; PMID 20651683, 22078880
- Ptk2 (PTK2 protein tyrosine kinase 2): Y428 up; Y614 up; PMID 17438336, 16818654
- Rela (Rela proto-oncogene, NFKB subunit): S276 up; S534 up; PMID 16192349, 15833743, 16135789, 18025230, 16840782, 16959613 and 4 more
